Organism: Homo sapiens
Source: Harmonizome dataset LINCS L1000 CMAP Signatures of Differentially Expressed Genes for Small Molecules
Set type: small molecule perturbation
Association: gene-small molecule associations by differential expression of gene following small molecule perturbation
Measurement: gene expression by L1000 assay

Increased expression (34):
TFF3, ADH1B, DDIT4, CD52, CCND2, GREB1, CYP3A4, ARHGEF2, ABAT, PSAT1, PCK2, NT5E, FABP1, NEAT1, IGL, GRB10, IFI27, APOA1, DMBT1, MLPH, MAGEA3, CYP4B1, IRF6, GARS1, HMGCS1,
PYCR1, MGP, 1060P11.3, XBP1, LMNA, MX1, NUPR1, NFATC3, JAG1

Decreased expression (30):
- BICC1 (BicC family RNA binding protein 1)
- CHI3L1 (chitinase 3 like 1)
- CHL1 (cell adhesion molecule L1 like)
- CITED2 (Cbp/p300 interacting transactivator with ED-rich tail 2)
- CST7 (cystatin F)
- CXCL1 (C-X-C motif chemokine ligand 1)
- GATM (glycine amidinotransferase)
- GPRC5B (G protein-coupled receptor class C group 5 member B)
- HSD11B1 (hydroxysteroid 11-beta dehydrogenase 1)
- IGFBP2 (insulin like growth factor binding protein 2)
- IKZF1 (IKAROS family zinc finger 1)
- IMPA2 (inositol monophosphatase 2)
- KCNS3 (potassium voltage-gated channel modifier subfamily S member 3)
- LITAF (lipopolysaccharide induced TNF factor)
- PLEK (pleckstrin)
- PRPF4 (pre-mRNA splicing tri-snRNP complex factor PRPF4)
- PTGS1 (prostaglandin-endoperoxide synthase 1)
- PXDN (peroxidasin)
- RNF167 (ring finger protein 167)
- SLC16A3 (solute carrier family 16 member 3)
- SLC1A3 (solute carrier family 1 member 3)
- SLC75A1 (solute carrier family 75 member 1)
- SOD2 (superoxide dismutase 2)
- SPRY2 (sprouty RTK signaling antagonist 2)
- TFPI2 (tissue factor pathway inhibitor 2)
- TMEM45A (transmembrane protein 45A)
- TNFAIP6 (TNF alpha induced protein 6)
- TNFSF10 (TNF superfamily member 10)
- VCAM1 (vascular cell adhesion molecule 1)
- WNT5A (Wnt family member 5A)

Gene set: BRD-U31801276_-666_A375_6.0_h_10.0_um
